gramine-2143
Homo sapiens, Harmonizome dataset CMAP Signatures of Differentially Expressed Genes for Small Molecules

Set type: small molecule perturbation
Association: gene-small molecule associations by differential expression of gene following small molecule perturbation
Measurement: gene expression by microarray

Increased expression (97):
- APP (amyloid beta precursor protein)
- ATP9B (ATPase phospholipid transporting 9B)
- B9D2 (B9 domain containing 2)
- BLTP1 (bridge-like lipid transfer protein family member 1)
- CAMSAP1 (calmodulin regulated spectrin associated protein 1)
- CCDC57 (coiled-coil domain containing 57)
- CCNK (cyclin K)
- CD200 (CD200 molecule)
- CD47 (CD47 molecule)
- CDC42BPA (CDC42 binding protein kinase alpha)
- CFLAR (CASP8 and FADD like apoptosis regulator)
- CHST7 (carbohydrate sulfotransferase 7)
- COL10A1 (collagen type X alpha 1 chain)
- COL9A3 (collagen type IX alpha 3 chain)
- CPTP (ceramide-1-phosphate transfer protein)
- CREM (cAMP responsive element modulator)
- CSF2RA (colony stimulating factor 2 receptor subunit alpha)
- CXCR3 (C-X-C motif chemokine receptor 3)
- CYP1B1 (cytochrome P450 family 1 subfamily B member 1)
- DCAF17 (DDB1 and CUL4 associated factor 17)
- EDRF1 (erythroid differentiation regulatory factor 1)
- EEF1A2 (eukaryotic translation elongation factor 1 alpha 2)
- EFR3B (EFR3 homolog B)
- ELP6 (elongator acetyltransferase complex subunit 6)
- FBXW4P1 (F-box and WD repeat domain containing 4 pseudogene 1)
- FLOT1 (flotillin 1)
- FN1 (fibronectin 1)
- FUBP1 (far upstream element binding protein 1)
- GK3 (glycerol kinase 3)
- GPR135 (G protein-coupled receptor 135)
- GRWD1 (glutamate rich WD repeat containing 1)
- H2AC15 (H2A clustered histone 15)
- H2AX (H2A.X variant histone)
- HCFC1R1 (host cell factor C1 regulator 1)
- HDGFL3 (HDGF like 3)
- HIC2 (HIC ZBTB transcriptional repressor 2)
- HIF1AN (hypoxia inducible factor 1 subunit alpha inhibitor)
- HOXA10 (homeobox A10)
- HRH2 (histamine receptor H2)
- INPP4A (inositol polyphosphate-4-phosphatase type I A)
- ISG20 (interferon stimulated exonuclease gene 20)
- KLF12 (KLF transcription factor 12)
- KMT2A (lysine methyltransferase 2A)
- LENEP (lens epithelial protein)
- LIN7B (lin-7 cell polarity scaffold B)
- LINC00652 (long independently transcribed non-coding RNA 652)
- LPAR6 (lysophosphatidic acid receptor 6)
- LSM14B (LSM family member 14B)
- MERTK (MER proto-oncogene, tyrosine kinase)
- MLLT3 (MLLT3 super elongation complex subunit)
- MMP14 (matrix metallopeptidase 14)
- MMP24 (matrix metallopeptidase 24)
- MRPS12 (mitochondrial ribosomal protein S12)
- MTUS1 (microtubule associated scaffold protein 1)
- N4BP2L2-IT2 (N4BPL2 intronic transcript 2)
- NFKBIB (NFKB inhibitor beta)
- NMT2 (N-myristoyltransferase 2)
- NUDT18 (nudix hydrolase 18)
- NUMA1 (nuclear mitotic apparatus protein 1)
- OR10J1 (olfactory receptor family 10 subfamily J member 1)
- OR2H2 (olfactory receptor family 2 subfamily H member 2)
- OTULINL (OTU deubiquitinase with linear linkage specificity like)
- P2RY1 (purinergic receptor P2Y1)
- PDE6H (phosphodiesterase 6H)
- PKNOX1 (PBX/knotted 1 homeobox 1)
- PMS2P3 (PMS1 homolog 2, mismatch repair system component pseudogene 3)
- PPARD (peroxisome proliferator activated receptor delta)
- PPFIBP2 (PPFIB scaffold protein 2)
- PRELID3A (PRELI domain containing 3A)
- PRKAR2A (protein kinase cAMP-dependent type II regulatory subunit alpha)
- PTGDS (prostaglandin D2 synthase)
- RAB3D (RAB3D, member RAS oncogene family)
- RANBP3 (RAN binding protein 3)
- RDX (radixin)
- RIPOR2 (RHO family interacting cell polarization regulator 2)
- RPS28 (ribosomal protein S28)
- RRN3P1 (RRN3 pseudogene 1)
- SEC24A (SEC24 homolog A, COPII component)
- SLC17A7 (solute carrier family 17 member 7)
- SLC29A3 (solute carrier family 29 member 3)
- SLC48A1 (solute carrier family 48 member 1)
- SLC7A9 (solute carrier family 7 member 9)
- SPHK2 (sphingosine kinase 2)
- TBC1D1 (TBC1 domain family member 1)
- THAP10 (THAP domain containing 10)
- THY1 (Thy-1 cell surface antigen)
- TMCC2 (transmembrane and coiled-coil domain family 2)
- TRIM25 (tripartite motif containing 25)
- TRIM3 (tripartite motif containing 3)
- UBR2 (ubiquitin protein ligase E3 component n-recognin 2)
- VAMP2 (vesicle associated membrane protein 2)
- WNT16 (Wnt family member 16)
- XIST (X inactive specific transcript)
- ZER1 (zyg-11 related cell cycle regulator)
- ZFTRAF1 (zinc finger TRAF-type and ring finger containing 1)
- ZMAT5 (zinc finger matrin-type 5)
- ZNF778 (zinc finger protein 778)

Decreased expression (97):
- HIVEP3 (HIVEP zinc finger 3)
- COPS7B (COP9 signalosome subunit 7B)
- SLC4A2 (solute carrier family 4 member 2)
- TICAM1 (TIR domain containing adaptor molecule 1)
- DOK5 (docking protein 5)
- PKIG (cAMP-dependent protein kinase inhibitor gamma)
- ZBTB38 (zinc finger and BTB domain containing 38)
- TENT4A (terminal nucleotidyltransferase 4A)
- H4C4 (H4 clustered histone 4)
- DUSP8 (dual specificity phosphatase 8)
- SLC2A9 (solute carrier family 2 member 9)
- PADI1 (peptidyl arginine deiminase 1)
- ANKZF1 (ankyrin repeat and zinc finger peptidyl tRNA hydrolase 1)
- ZNF665 (zinc finger protein 665)
- ZNF185 (zinc finger protein 185 with LIM domain)
- TRNAU1AP (tRNA selenocysteine 1 associated protein 1)
- SLC68A1 (solute carrier family 68 member 1)
- TMEM127 (transmembrane protein 127)
- ALDH2 (aldehyde dehydrogenase 2 family member)
- MCTP2 (multiple C2 and transmembrane domain containing 2)
- RASAL1 (RAS protein activator like 1)
- NTSR1 (neurotensin receptor 1)
- SHARPIN (SHANK associated RH domain interactor)
- USP19 (ubiquitin specific peptidase 19)
- RRAS (RAS related)
- TCTN2 (tectonic family member 2)
- CILP (cartilage intermediate layer protein)
- FRAT1 (FRAT regulator of Wnt signaling pathway 1)
- MAP1S (microtubule associated protein 1S)
- CDH10 (cadherin 10)
- ARAF (A-Raf proto-oncogene, serine/threonine kinase)
- GNL3LP1 (G protein nucleolar 3 like pseudogene 1)
- LIMD2 (LIM domain containing 2)
- SULT1B1 (sulfotransferase family 1B member 1)
- RAB33A (RAB33A, member RAS oncogene family)
- SEMA4D (semaphorin 4D)
- POLL (DNA polymerase lambda)
- A2M (alpha-2-macroglobulin)
- ITGA2 (integrin subunit alpha 2)
- ERCC2 (ERCC excision repair 2, TFIIH core complex helicase subunit)
- UBE2NL (ubiquitin conjugating enzyme E2 N like (gene/pseudogene))
- ACP3 (acid phosphatase 3)
- DAP (death associated protein)
- HIRA (histone cell cycle regulator)
- KIFC1 (kinesin family member C1)
- FOXC1 (forkhead box C1)
- PIM2 (Pim-2 proto-oncogene, serine/threonine kinase)
- LY6G6C (lymphocyte antigen 6 family member G6C)
- DGKG (diacylglycerol kinase gamma)
- TLCD3A (TLC domain containing 3A)
- ITPKC (inositol-trisphosphate 3-kinase C)
- RPAP1 (RNA polymerase II associated protein 1)
- HPSE (heparanase)
- IFIT3 (interferon induced protein with tetratricopeptide repeats 3)
- UCN (urocortin)
- TNFSF9 (TNF superfamily member 9)
- TAGLN (transgelin)
- TM7SF2 (transmembrane 7 superfamily member 2)
- CORT (cortistatin)
- TRAF2 (TNF receptor associated factor 2)
- H2AC17 (H2A clustered histone 17)
- OR12D2 (olfactory receptor family 12 subfamily D member 2)
- IGLL3P (immunoglobulin lambda like polypeptide 3, pseudogene)
- FOSB (FosB proto-oncogene, AP-1 transcription factor subunit)
- KIF24 (kinesin family member 24)
- RFNG (RFNG O-fucosylpeptide 3-beta-N-acetylglucosaminyltransferase)
- PRAMEF11 (PRAME family member 11)
- RTL10 (retrotransposon Gag like 10)
- DYNC2H1 (dynein cytoplasmic 2 heavy chain 1)
- KLK5 (kallikrein related peptidase 5)
- CEP97 (centrosomal protein 97)
- HPS6 (HPS6 biogenesis of lysosomal organelles complex 2 subunit 3)
- PECR (peroxisomal trans-2-enoyl-CoA reductase)
- HROB (homologous recombination factor with OB-fold)
- GJA1 (gap junction protein alpha 1)
- FAAP100 (FA core complex associated protein 100)
- TRAPPC14 (trafficking protein particle complex subunit 14)
- ZNF215 (zinc finger protein 215)
- OXCT2 (3-oxoacid CoA-transferase 2)
- MRM1 (mitochondrial rRNA methyltransferase 1)
- GSTT1 (glutathione S-transferase theta 1)
- WNT10B (Wnt family member 10B)
- TMEM212 (transmembrane protein 212)
- ZNF749 (zinc finger protein 749)
- EFNA3 (ephrin A3)
- KCNMB4 (potassium calcium-activated channel subfamily M regulatory beta subunit 4)
- FBXO46 (F-box protein 46)
- CIDEB (cell death inducing DFFA like effector b)
- KANSL1L (KAT8 regulatory NSL complex subunit 1 like)
- DPF2 (double PHD fingers 2)
- RAB3IL1 (RAB3A interacting protein like 1)
- CHST2 (carbohydrate sulfotransferase 2)
- LOC157562
- BAHCC1 (BAH domain and coiled-coil containing 1)
- ADTRP (androgen dependent TFPI regulating protein)
- GALE (UDP-galactose-4-epimerase)
- ZNF747 (zinc finger protein 747)
